Organism: Homo sapiens
Source: Enrichr library LINCS L1000 Chem Pert
Set type: genes differentially expressed after treatment with a drug or compound
Resource: https://clue.io/

Up-regulated or higher (115):
ACAA2 ACO2 ACOX3 ADCY9 ADH5 ADRA1A ADRA2A ADRA2B AGO2 AGPAT5 ANP32A ANXA7 AOX1 AP1S1 APEH APOBEC3A APOBEC3B APOC4 ARFIP1 ARID5B ARMH3 ASB4 ASGR2 ASRGL1 ATP1B2
ATP2B1 ATP5PF ATP6V0E1 ATXN10 AURKA BAIAP3 BCAP29 BCL6 BEX4 BTBD2 BTF3P11 BUB1 C11orf71 C1QA C1QB CCDC91 CCKBR CDC14B CERS4 CLOCK CLSTN3 CNOT3 CNOT8 COPZ2 COQ8A
CSF2RA CTSE CYP1A2 CYTH1 DLG3 DNAJA2 EHD1 EHD2 ENPP1 EPB41L3 EPS8 EPS8L1 ESR1 ETF1 FBLN2 FBXL12 FOSL1 GHRHR GIT2 GLP2R GNAQ GNB1L GNL3L GPATCH1 GTF2H2B
IFI44L IFNA2 IFRD2 IL16 INF2 ING1 ITPKC KIF1B LEPR LGI1 LHCGR LOC100499177 LOC100508797 MAPKBP1 MTF2 MTMR1 NCK2 NPBWR2 NPHP4 NRSN2 NRTN PAGR1 PHKB PMP22 POLR2E
PPP1CA PPP2R5D PTPRF RAP1GAP RARB SCCPDH SMNDC1 SPATA6 ST3GAL6 STUM TMEM230 TRIM13 TRPM3 WASHC3 WIPF2

Down-regulated or lower (131):
- ABCA5 (ATP binding cassette subfamily A member 5)
- ABCA6 (ATP binding cassette subfamily A member 6)
- ACTN2 (actinin alpha 2)
- ADAM23 (ADAM metallopeptidase domain 23)
- ADCK2 (aarF domain containing kinase 2)
- ADK (adenosine kinase)
- AGPAT4 (1-acylglycerol-3-phosphate O-acyltransferase 4)
- AHSA1 (activator of HSP90 ATPase activity 1)
- AHSG (alpha 2-HS glycoprotein)
- ALDH3A2 (aldehyde dehydrogenase 3 family member A2)
- AMACR (alpha-methylacyl-CoA racemase)
- AMOT (angiomotin)
- ANKLE2 (ankyrin repeat and LEM domain containing 2)
- ANKRD12 (ankyrin repeat domain 12)
- ANO1 (anoctamin 1)
- ARHGAP35 (Rho GTPase activating protein 35)
- ARHGEF6 (Rac/Cdc42 guanine nucleotide exchange factor 6)
- ASAP2 (ArfGAP with SH3 domain, ankyrin repeat and PH domain 2)
- ATAD2 (ATPase family AAA domain containing 2)
- ATP5MJ (ATP synthase membrane subunit j)
- ATP6V1D (ATPase H+ transporting V1 subunit D)
- ATXN2L (ataxin 2 like)
- BBX (BBX high mobility group box domain containing)
- BCLAF1 (BCL2 associated transcription factor 1)
- BHLHE40 (basic helix-loop-helix family member e40)
- BIN1 (bridging integrator 1)
- BIN3 (bridging integrator 3)
- BLZF1 (basic leucine zipper nuclear factor 1)
- BMP15 (bone morphogenetic protein 15)
- BOP1 (BOP1 ribosomal biogenesis factor)
- BRD3OS (BRD3 opposite strand)
- CA14 (carbonic anhydrase 14)
- CA4 (carbonic anhydrase 4)
- CALU (calumenin)
- CALY (calcyon neuron specific vesicular protein)
- CARMIL1 (capping protein regulator and myosin 1 linker 1)
- CCHCR1 (coiled-coil alpha-helical rod protein 1)
- CD36 (CD36 molecule (CD36 blood group))
- CD81 (CD81 molecule)
- CDHR1 (cadherin related family member 1)
- CDK16 (cyclin dependent kinase 16)
- CDKN2D (cyclin dependent kinase inhibitor 2D)
- CDO1 (cysteine dioxygenase type 1)
- CFLAR (CASP8 and FADD like apoptosis regulator)
- CHRNA4 (cholinergic receptor nicotinic alpha 4 subunit)
- CLEC4M (C-type lectin domain family 4 member M)
- CLN8 (CLN8 transmembrane ER and ERGIC protein)
- CLPTM1 (CLPTM1 regulator of GABA type A receptor forward trafficking)
- CMAS (cytidine monophosphate N-acetylneuraminic acid synthetase)
- COL10A1 (collagen type X alpha 1 chain)
- COL8A1 (collagen type VIII alpha 1 chain)
- COMMD4 (COMM domain containing 4)
- CORO1A (coronin 1A)
- COX7A2 (cytochrome c oxidase subunit 7A2)
- CPNE6 (copine 6)
- CRB1 (crumbs cell polarity complex component 1)
- CREB1 (cAMP responsive element binding protein 1)
- CRYGC (crystallin gamma C)
- CTTN (cortactin)
- CYB5B (cytochrome b5 type B)
- CYP3A43 (cytochrome P450 family 3 subfamily A member 43)
- DAXX (death domain associated protein)
- DCAF8 (DDB1 and CUL4 associated factor 8)
- DCUN1D4 (defective in cullin neddylation 1 domain containing 4)
- DEGS1 (delta 4-desaturase, sphingolipid 1)
- DHRS2 (dehydrogenase/reductase 2)
- DHRS9 (dehydrogenase/reductase 9)
- DIAPH1 (diaphanous related formin 1)
- DIRAS3 (DIRAS family GTPase 3)
- DRAM1 (DNA damage regulated autophagy modulator 1)
- DTX2 (deltex E3 ubiquitin ligase 2)
- ERLIN1 (ER lipid raft associated 1)
- FAM149B1 (family with sequence similarity 149 member B1)
- FDFT1 (farnesyl-diphosphate farnesyltransferase 1)
- FGFR2 (fibroblast growth factor receptor 2)
- FOLH1 (folate hydrolase 1)
- FTSJ1 (FtsJ RNA 2'-O-methyltransferase 1)
- FUBP1 (far upstream element binding protein 1)
- GADD45GIP1 (GADD45G interacting protein 1)
- GAPDH (glyceraldehyde-3-phosphate dehydrogenase)
- GAS2 (growth arrest specific 2)
- GDPD5 (glycerophosphodiester phosphodiesterase domain containing 5)
- GFI1B (growth factor independent 1B transcriptional repressor)
- GOLGA2 (golgin A2)
- GPATCH3 (G-patch domain containing 3)
- GPRASP3 (G protein-coupled receptor associated sorting protein family member 3)
- GUF1 (GTP binding elongation factor GUF1)
- H1-1 (H1.1 linker histone, cluster member)
- H2BC8 (H2B clustered histone 8)
- HACL2 (2-hydroxyacyl-CoA lyase 2)
- HCG4B (HLA complex group 4B)
- HDAC6 (histone deacetylase 6)
- HDLBP (high density lipoprotein binding protein)
- HHEX (hematopoietically expressed homeobox)
- HNRNPM (heterogeneous nuclear ribonucleoprotein M)
- ITIH4 (inter-alpha-trypsin inhibitor heavy chain 4)
- LINC01565 (long independently transcribed non-coding RNA 1565)
- LSR (lipolysis stimulated lipoprotein receptor)
- LYRM1 (LYR motif containing 1)
- MELK (maternal embryonic leucine zipper kinase)
- MVP (major vault protein)
- NENF (neudesin neurotrophic factor)
- NOSIP (nitric oxide synthase interacting protein)
- NOX4 (NADPH oxidase 4)
- NR3C1 (nuclear receptor subfamily 3 group C member 1)
- OGDH (oxoglutarate dehydrogenase)
- OLFML2B (olfactomedin like 2B)
- OXCT1 (3-oxoacid CoA-transferase 1)
- PIGB (phosphatidylinositol glycan anchor biosynthesis class B)
- PPWD1 (peptidylprolyl isomerase domain and WD repeat containing 1)
- PROS1 (protein S)
- PRR5 (proline rich 5)
- PSMC6 (proteasome 26S subunit, ATPase 6)
- PSME2 (proteasome activator subunit 2)
- PUF60 (poly(U) binding splicing factor 60)
- PXN (paxillin)
- RAC2 (Rac family small GTPase 2)
- SH3BP5 (SH3 domain binding protein 5)
- SLC37A4 (solute carrier family 37 member 4)
- SMC1A (structural maintenance of chromosomes 1A)
- SNHG20 (small nucleolar RNA host gene 20)
- ST6GALNAC2 (ST6 N-acetylgalactosaminide alpha-2,6-sialyltransferase 2)
- TCERG1 (transcription elongation regulator 1)
- TFAP2A (transcription factor AP-2 alpha)
- TFDP1 (transcription factor Dp-1)
- TGFB1 (transforming growth factor beta 1)
- TIMM17B (translocase of inner mitochondrial membrane 17B)
- TM2D3 (TM2 domain containing 3)
- TRAPPC6A (trafficking protein particle complex subunit 6A)
- ULK2 (unc-51 like autophagy activating kinase 2)
- XBP1 (X-box binding protein 1)

Gene list: CPC004 HCC515 24H-iopanoic acid-10.0
